Organism: Homo sapiens
Source: Harmonizome dataset LINCS L1000 CMAP Signatures of Differentially Expressed Genes for Small Molecules
Set type: small molecule perturbation
Association: gene-small molecule associations by differential expression of gene following small molecule perturbation
Measurement: gene expression by L1000 assay

Increased expression (139):
- RRAGD (Ras related GTP binding D)
- KLF10 (KLF transcription factor 10)
- IER2 (immediate early response 2)
- ZBTB43 (zinc finger and BTB domain containing 43)
- ATF3 (activating transcription factor 3)
- MYO10 (myosin X)
- EIF2AK3 (eukaryotic translation initiation factor 2 alpha kinase 3)
- EGF (epidermal growth factor)
- BRD4 (bromodomain containing 4)
- CEBPA (CCAAT enhancer binding protein alpha)
- AKR1B10 (aldo-keto reductase family 1 member B10)
- IL1R2 (interleukin 1 receptor type 2)
- SERPINB5 (serpin family B member 5)
- MAFG (MAF bZIP transcription factor G)
- AKR1C3 (aldo-keto reductase family 1 member C3)
- BMP2 (bone morphogenetic protein 2)
- EDEM1 (ER degradation enhancing alpha-mannosidase like protein 1)
- SQSTM1 (sequestosome 1)
- P4HA1 (prolyl 4-hydroxylase subunit alpha 1)
- LRIF1 (ligand dependent nuclear receptor interacting factor 1)
- SEC24A (SEC24 homolog A, COPII component)
- CSRP2 (cysteine and glycine rich protein 2)
- COXFA4L2 (cytochrome c oxidase hypoxia associated subunit FA4L2)
- RANBP2 (RAN binding protein 2)
- FOSL1 (FOS like 1, AP-1 transcription factor subunit)
- HBB (hemoglobin subunit beta)
- RGS2 (regulator of G protein signaling 2)
- BNIP3 (BCL2 interacting protein 3)
- S100A2 (S100 calcium binding protein A2)
- ARAP2 (ArfGAP with RhoGAP domain, ankyrin repeat and PH domain 2)
- SLC7A11 (solute carrier family 7 member 11)
- KDM3A (lysine demethylase 3A)
- NDRG1 (N-myc downstream regulated 1)
- ETV5 (ETS variant transcription factor 5)
- GRB10 (growth factor receptor bound protein 10)
- ARMCX3 (armadillo repeat containing X-linked 3)
- GFPT1 (glutamine--fructose-6-phosphate transaminase 1)
- DNAJB2 (DnaJ heat shock protein family (Hsp40) member B2)
- KRT6B (keratin 6B)
- AKR1C2 (aldo-keto reductase family 1 member C2)
- SPTLC2 (serine palmitoyltransferase long chain base subunit 2)
- ARHGEF2 (Rho/Rac guanine nucleotide exchange factor 2)
- TDO2 (tryptophan 2,3-dioxygenase)
- GADD45A (growth arrest and DNA damage inducible alpha)
- ARID4B (AT-rich interaction domain 4B)
- FN1 (fibronectin 1)
- FOXD1 (forkhead box D1)
- NRN1 (neuritin 1)
- ASPH (aspartate beta-hydroxylase)
- EGR1 (early growth response 1)
- ISG20 (interferon stimulated exonuclease gene 20)
- TBL2 (transducin beta like 2)
- ANKRD11 (ankyrin repeat domain 11)
- GCLM (glutamate-cysteine ligase modifier subunit)
- STXBP1 (syntaxin binding protein 1)
- JUN (Jun proto-oncogene, AP-1 transcription factor subunit)
- CD55 (CD55 molecule (Cromer blood group))
- GDF15 (growth differentiation factor 15)
- DUSP1 (dual specificity phosphatase 1)
- SLC3A2 (solute carrier family 3 member 2)
- MAP1LC3B (microtubule associated protein 1 light chain 3 beta)
- SPAG9 (sperm associated antigen 9)
- EMP3 (epithelial membrane protein 3 (MAM blood group))
- SLC1A4 (solute carrier family 1 member 4)
- COL6A1 (collagen type VI alpha 1 chain)
- LYPD1 (LY6/PLAUR domain containing 1)
- KLF5 (KLF transcription factor 5)
- DUSP5 (dual specificity phosphatase 5)
- MIR22HG (MIR22 host gene)
- KRT17 (keratin 17)
- HSPH1 (heat shock protein family H (Hsp110) member 1)
- AKR1C1 (aldo-keto reductase family 1 member C1)
- IL6R (interleukin 6 receptor)
- IGF2BP3 (insulin like growth factor 2 mRNA binding protein 3)
- RAD9A (RAD9 checkpoint clamp component A)
- MLLT11 (MLLT11 transcription factor 7 cofactor)
- TGFBI (transforming growth factor beta induced)
- BTG3 (BTG anti-proliferation factor 3)
- HMOX1 (heme oxygenase 1)
- HSP90B1 (heat shock protein 90 beta family member 1)
- KRT6A (keratin 6A)
- SRGN (serglycin)
- KLHL24 (kelch like family member 24)
- COL1A1 (collagen type I alpha 1 chain)
- SERPINH1 (serpin family H member 1)
- UPP1 (uridine phosphorylase 1)
- COL6A2 (collagen type VI alpha 2 chain)
- RHOF (ras homolog family member F, filopodia associated)
- CEBPG (CCAAT enhancer binding protein gamma)
- FOSL2 (FOS like 2, AP-1 transcription factor subunit)
- JMJD6 (jumonji domain containing 6, arginine demethylase and lysine hydroxylase)
- NPTX2 (neuronal pentraxin 2)
- DDIT3 (DNA damage inducible transcript 3)
- FOS (Fos proto-oncogene, AP-1 transcription factor subunit)
- TUBA4A (tubulin alpha 4a)
- RIT1 (Ras like without CAAX 1)
- DDIT4 (DNA damage inducible transcript 4)
- MAFF (MAF bZIP transcription factor F)
- P4HA2 (prolyl 4-hydroxylase subunit alpha 2)
- COL6A3 (collagen type VI alpha 3 chain)
- SLC2A3 (solute carrier family 2 member 3)
- LAMB3 (laminin subunit beta 3)
- SFN (stratifin)
- HES1 (hes family bHLH transcription factor 1)
- ADM (adrenomedullin)
- PRNP (prion protein (Kanno blood group))
- IFRD1 (interferon related developmental regulator 1)
- HBEGF (heparin binding EGF like growth factor)
- FXR1 (FMR1 autosomal homolog 1)
- MAP1B (microtubule associated protein 1B)
- AQP3 (aquaporin 3 (Gill blood group))
- CYLD (CYLD lysine 63 deubiquitinase)
- LOX (lysyl oxidase)
- LIF (LIF interleukin 6 family cytokine)
- SAT1 (spermidine/spermine N1-acetyltransferase 1)
- SLPI (secretory leukocyte peptidase inhibitor)
- GADD45B (growth arrest and DNA damage inducible beta)
- PPP1R15A (protein phosphatase 1 regulatory subunit 15A)
- CEMIP (cell migration inducing hyaluronidase 1)
- ME1 (malic enzyme 1)
- OSER1 (oxidative stress responsive serine rich 1)
- TMEM45A (transmembrane protein 45A)
- ANKRD12 (ankyrin repeat domain 12)
- ABCB6 (ATP binding cassette subfamily B member 6 (LAN blood group))
- DNAJB9 (DnaJ heat shock protein family (Hsp40) member B9)
- FSCN1 (fascin actin-bundling protein 1)
- ATF4 (activating transcription factor 4)
- SMOX (spermine oxidase)
- ITCH (itchy E3 ubiquitin protein ligase)
- 1060P11.3
- NFIL3 (nuclear factor, interleukin 3 regulated)
- S100P (S100 calcium binding protein P)
- VEGFA (vascular endothelial growth factor A)
- SLC33A1 (solute carrier family 33 member 1)
- HSPA6 (heat shock protein family A (Hsp70) member 6)
- KRT16 (keratin 16)
- HERPUD1 (homocysteine inducible ER protein with ubiquitin like domain 1)
- UCHL1 (ubiquitin C-terminal hydrolase L1)
- PHGDH (phosphoglycerate dehydrogenase)

Decreased expression (154):
RPL22, TOP2A, NPY1R, SORL1, SPDEF, CCND1, TCF3, CRYBG1, RBBP7, SLC5A6, LEPR, TBC1D9, PIK3C2B, PCNA, SCNN1A, HS3ST1, SRSF1, CCNA2, NBL1, FBP1, TUBA1A, NHP2, STMN1, NR2F2, CD200,
TMPO, MYB, SULF1, TMEM14A, HNRNPA0, PBX1, FGFR2, NME1, PPT1, LMNB1, LOXL1, FHL1, CFB, SLC39A6, MAN1A1, MARCKSL1, HMGB3, PCCB, ADH5, TYMS, SLC37A4, ABCD3, DCPH1, SEMA3C, GALNT7,
HELLS, GINS2, CAV1, PCLAF, SLC24A3, TFPI2, UBR7, GREB1, INSIG1, PUDP, DAG1, MCM6, TFF3, NAV2, TNS3, PLS1, DHFR, BCL2, AGR2, TACSTD2, KRT19, DLGAP5, UGDH, ADIRF, GALNT6,
CDK1, MXRA5, MYCBP, MLPH, PRSS23, H4C3, TMEM109, ISOC1, DEPTOR, IGKC, PDE4B, ERBB3, B3GNT1, PODXL, NRIP1, VTCN1, VAMP8, IGF1R, TFF1, ANXA3, CAV2, PDGFD, DPYD, RBPMS, MREG,
GPD1L, PLK1, SRI, RPIA, PAWR, EIF5A, PAFAH1B3, EFEMP1, SOX4, IFITM2, TUBB, SCUBE2, JCHAIN, TSPAN13, KCNMA1, MCUB, RRM2, PAICS, SERPINA3, ARHGDIB, SKP2, TRPS1, IGL, NHERF1, RNF128,
MGP, RUVBL1, NAT1, AREG, ADH1B, SRSF7, IFITM1, THBS1, CHRDL1, ESR1, MYOF, IGHM, TMT1A, MTHFD1, MAD2L1, BLVRA, ICMT, DUT, CLIC3, CAMK2N1, AOX1, GATA3, KIF20A, C14orf132, DCXR,
CXCL10, MEIS2, MCM2, TMEM106C

Gene list: BRD-A24396574_celastrol_MCF7_24_h_3.33_um
